CRCGN015_MCF10A_48H:O17
Homo sapiens, Harmonizome dataset Carcinogenome Chemical Perturbation Carcinogenicity Signatures

5-nitroacenaphthene 32.8 um perturbation at 48 h in MCF10A (Carcinogenome)

Set type: small molecule perturbation
Association: gene-small molecule perturbation associations by differential expression of gene following small molecule perturbation
Measurement: gene expression by L1000 assay

Increased expression (15):
MAMLD1, PDIA5, ZNF589, SNX11, KLHL21, PPARG, CAPN5, TLR6, CBR3, PKN1, NARS2, NPC1, CLNS1A, ALG8, PHF20L1

Decreased expression (13):
- RPIA (ribose 5-phosphate isomerase A)
- DCK (deoxycytidine kinase)
- DUSP6 (dual specificity phosphatase 6)
- KRT14 (keratin 14)
- S100A8 (S100 calcium binding protein A8)
- NUP85 (nucleoporin 85)
- HEBP1 (heme binding protein 1)
- MRPS7 (mitochondrial ribosomal protein S7)
- MLF1 (myeloid leukemia factor 1)
- PKIG (cAMP-dependent protein kinase inhibitor gamma)
- TMED1 (transmembrane p24 trafficking protein 1)
- MCM9 (minichromosome maintenance 9 homologous recombination repair factor)
- CSRP2 (cysteine and glycine rich protein 2)
